BRD-K16189898_CHIR-99021_MDAMB231_24_h_3.33_um
Homo sapiens, Harmonizome dataset LINCS L1000 CMAP Signatures of Differentially Expressed Genes for Small Molecules

Set type: small molecule perturbation
Association: gene-small molecule associations by differential expression of gene following small molecule perturbation
Measurement: gene expression by L1000 assay

Increased expression (14):
PTGS1, COL3A1, SRPRB, ODC1, EFNB2, AKAP12, CEBPA, VDR, NKTR, BRD2, SRRM2, ANKRD10, SOX4, SERPINB2

Decreased expression (43):
- 1060P11.3
- ACKR3 (atypical chemokine receptor 3)
- ADA2 (adenosine deaminase 2)
- ADAM10 (ADAM metallopeptidase domain 10)
- ANK3 (ankyrin 3)
- APOBEC3G (apolipoprotein B mRNA editing enzyme catalytic subunit 3G)
- ASS1 (argininosuccinate synthase 1)
- ATP1A2 (ATPase Na+/K+ transporting subunit alpha 2)
- BNIP3L (BCL2 interacting protein 3 like)
- CAVIN3 (caveolae associated protein 3)
- CCN2 (cellular communication network factor 2)
- CCND2 (cyclin D2)
- CD9 (CD9 molecule)
- CDC50B (cell division cycle 50 P4-ATPase accessory subunit B)
- CRISP3 (cysteine rich secretory protein 3)
- CSRP2 (cysteine and glycine rich protein 2)
- DEPTOR (DEP domain containing MTOR interacting protein)
- DKK3 (dickkopf Wnt signaling pathway inhibitor 3)
- DST (dystonin)
- ETV1 (ETS variant transcription factor 1)
- FIS1 (fission, mitochondrial 1)
- FZD2 (frizzled class receptor 2)
- GABRP (gamma-aminobutyric acid type A receptor subunit pi)
- GSTA1 (glutathione S-transferase alpha 1)
- IFI16 (interferon gamma inducible protein 16)
- IGF1R (insulin like growth factor 1 receptor)
- KRT17 (keratin 17)
- LCN2 (lipocalin 2)
- MAOB (monoamine oxidase B)
- MT1E (metallothionein 1E)
- MT1F (metallothionein 1F)
- MT1X (metallothionein 1X)
- MYLK (myosin light chain kinase)
- OLFM4 (olfactomedin 4)
- PBXIP1 (PBX homeobox interacting protein 1)
- PEX11A (peroxisomal biogenesis factor 11 alpha)
- RPS6KA2 (ribosomal protein S6 kinase A2)
- SCGB1A1 (secretoglobin family 1A member 1)
- SH3BGRL (SH3 domain binding glutamate rich protein like)
- SLC24A3 (solute carrier family 24 member 3)
- TNFSF10 (TNF superfamily member 10)
- TP53 (tumor protein p53)
- WNT5A (Wnt family member 5A)
